Gene set: Flumatinib (mesylate)_SW 1088
Species: Homo sapiens
Database: Harmonizome dataset Tahoe Therapeutics Tahoe 100M Perturbation Atlas
Description: Flumatinib (mesylate) perturbation in SW 1088 cell line (Tahoe Therapeutics)
Set type: drug perturbation
Association: gene-drug perturbation associations by differential expression of gene following drug perturbation
Measurement: gene expression by RNA-seq

Increased expression (100):
PGK1, MYH9, CXCL8, TRIO, HSPA5, VIM, FAM13A, PDE4D, TMSB10, SDC4, SPTBN1, BIRC3, HILPDA, NAMPT, COL6A2, EFNA5, WDFY2, PRRC2C, RPL5, SLC2A1, NAP1L1, DDX1, SOD2, MAP4K4, PDE3A,
TFPI2, UGCG, PCBP2, HSPD1, ATP13A3, TIMP3, RAB8B, WTAP, NCOR1, KDM2A, NKD1, SLC38A2, NUFIP2, FN1, CD55, FLOT1, YWHAE, KDM3A, TNIP1, USP3, S100A6, RAB1A, AVL9, HLA-A, PPP2R2A,
FTL, KTN1, CAPZA1, ANXA5, SRRM2, G3BP2, CDK17, ENO1, CAVIN1, NPEPPS, ZNF292, GDA, NAV2, HNRNPA1, RBPJ, SPAG9, LAMB3, CBFA2T2, ERRFI1, FNBP1L, NEK7, PDPK1, SQSTM1, IGF2, RPS12,
LOC112694756, GRB10, PTK2, TAF1D, ARID4B, QKI, MT1X, VCAN, EEF2, TNFRSF10B, CDC73, PTPRM, PRKD3, PSMD14, RPLP1, BASP1, PPP1R15A, ABL2, TPR, B2M, MATR3, PDIA6, FNDC3A, LIMCH1, TM4SF1

Decreased expression (100):
IGFBP3, MT2A, TGFBI, GAPDH, COL6A3, GLIS3, SLC4A7, SEMA5A, HMGA2, NRXN3, CALD1, ANKRD17, SMYD3, PSD3, ZNF395, SEC24D, RAD51B, PTPN14, CFDP1, AP3B1, CD44, VEGFC, VCL, VEGFA, SETD5,
MBD5, TXNIP, PTPN12, DLG1, SMAD3, CPEB4, IGFBP7, CHD9, UBE4B, IARS1, ACTG1, H3-3B, CALU, ESCO1, FBXW7, LRBA, PAFAH1B1, ZSWIM6, RTN4, FER, SRSF11, CDK6, ITGA2, HNRNPA2B1, RNF24,
HDLBP, TANC2, EGFR, SNX29, RCOR1, NAV1, LOX, AGO3, FHIT, SLC35F5, TVP23C-CDRT4, FARP1, GBE1, FRMD6, GSE1, STC1, AP2B1, N4BP2L2, NFIX, DCBLD2, PRKCA, ATXN1, PDLIM5, CLIC4, ARB2A,
RALA, EXOC4, SCFD2, EXT1, STAT3, FAM13B, ITGBL1, CYP1B1, SERPINE1, BBS9, TXNDC11, ANKIB1, RASAL2, CABIN1, MTPN, PRELID2, BSG, PDIA4, ZRANB2, SLC25A51, ANKRD12, AP3S1, TGFB1, LUC7L2, SUB1
